Organism: Homo sapiens
Source: Enrichr library LINCS L1000 Chem Pert
Set type: genes differentially expressed after treatment with a drug or compound
Resource: https://clue.io/

Up-regulated or higher (48):
- AAK1 (AP2 associated kinase 1)
- ACOT9 (acyl-CoA thioesterase 9)
- ACTL7A (actin like 7A)
- ADH5 (alcohol dehydrogenase 5 (class III), chi polypeptide)
- AGO2 (argonaute RISC catalytic component 2)
- ALDOB (aldolase, fructose-bisphosphate B)
- ALG8 (ALG8 alpha-1,3-glucosyltransferase)
- ALOX5AP (arachidonate 5-lipoxygenase activating protein)
- ANGPT2 (angiopoietin 2)
- ARFGAP1 (ARF GTPase activating protein 1)
- ATF7IP (activating transcription factor 7 interacting protein)
- ATP2A3 (ATPase sarcoplasmic/endoplasmic reticulum Ca2+ transporting 3)
- ATP6V1E1 (ATPase H+ transporting V1 subunit E1)
- BATF (basic leucine zipper ATF-like transcription factor)
- BBX (BBX high mobility group box domain containing)
- BEX4 (brain expressed X-linked 4)
- BRD3OS (BRD3 opposite strand)
- CBFA2T2 (CBFA2/RUNX1 partner transcriptional co-repressor 2)
- CD164 (CD164 molecule)
- CHRDL1 (chordin like 1)
- CLINT1 (clathrin interactor 1)
- CLPX (caseinolytic mitochondrial matrix peptidase chaperone subunit X)
- CPOX (coproporphyrinogen oxidase)
- CRISP3 (cysteine rich secretory protein 3)
- CTSL (cathepsin L)
- DKK3 (dickkopf Wnt signaling pathway inhibitor 3)
- DLGAP1 (DLG associated protein 1)
- DLGAP4 (DLG associated protein 4)
- DSG2 (desmoglein 2)
- FRZB (frizzled related protein)
- GDI2 (GDP dissociation inhibitor 2)
- GHR (growth hormone receptor)
- GNB5 (G protein subunit beta 5)
- GTF2H2B (general transcription factor IIH subunit 2B (pseudogene))
- HUS1 (HUS1 checkpoint clamp component)
- IDS (iduronate 2-sulfatase)
- IL12A (interleukin 12A)
- ITGB5 (integrin subunit beta 5)
- KDM4C (lysine demethylase 4C)
- LHX1 (LIM homeobox 1)
- LINC00472 (long independently transcribed non-coding RNA 472)
- NAXD (NAD(P)HX dehydratase)
- NPM1 (nucleophosmin 1)
- PPFIBP1 (PPFIB scaffold protein 1)
- PRKCI (protein kinase C iota)
- SASH3 (SAM and SH3 domain containing 3)
- TMPRSS3 (transmembrane serine protease 3)
- ZNF10 (zinc finger protein 10)

Down-regulated or lower (31):
APEH, ARHGAP28, ARTN, ATF5, BABAM2, BAIAP3, BCAT1, CDC45, CDK10, CFAP68, CILP, COL6A1, CUL4B, DDX60, DHDDS, DNAJC9, DR1, ECEL1, ELOC, ERG, FERMT2, GABRR2, GAP43, GATA3, GRB7,
H2BC5, JADE2, PWP1, SLC27A3, TBX10, TRAPPC13

Gene set: CPC008 HEPG2 6H-ncgc00242364-01-10.0
